CPC013 VCAP 24H-BRD-K03122949-10.0
Homo sapiens, Enrichr library LINCS L1000 Chem Pert

Set type: genes differentially expressed after treatment with a drug or compound
Resource: https://clue.io/

Up-regulated or higher (72):
- PLXNA1 (plexin A1)
- COL8A2 (collagen type VIII alpha 2 chain)
- FASTKD2 (FASTK mitochondrial RNA regulator 2)
- ANKRD12 (ankyrin repeat domain 12)
- HACD3 (3-hydroxyacyl-CoA dehydratase 3)
- HDLBP (high density lipoprotein binding protein)
- DCLK1 (doublecortin like kinase 1)
- FZD7 (frizzled class receptor 7)
- BLOC1S1 (biogenesis of lysosomal organelles complex 1 subunit 1)
- CD40 (CD40 molecule)
- RBM15B (RNA binding motif protein 15B)
- BCKDK (branched chain keto acid dehydrogenase kinase)
- HSPA1A (heat shock protein family A (Hsp70) member 1A)
- ZBTB3 (zinc finger and BTB domain containing 3)
- ALDH3B1 (aldehyde dehydrogenase 3 family member B1)
- APRT (adenine phosphoribosyltransferase)
- GREM2 (gremlin 2, DAN family BMP antagonist)
- AP2B1 (adaptor related protein complex 2 subunit beta 1)
- CD81 (CD81 molecule)
- EGLN2 (egl-9 family hypoxia inducible factor 2)
- CPA4 (carboxypeptidase A4)
- CDKN2D (cyclin dependent kinase inhibitor 2D)
- AKAP13 (A-kinase anchoring protein 13)
- STX1A (syntaxin 1A)
- SNX11 (sorting nexin 11)
- STXBP2 (syntaxin binding protein 2)
- EBNA1BP2 (EBNA1 binding protein 2)
- PDE4DIP (phosphodiesterase 4D interacting protein)
- SNCA (synuclein alpha)
- CBLL1 (Cbl proto-oncogene like 1)
- ACSBG1 (acyl-CoA synthetase bubblegum family member 1)
- RRP8 (ribosomal RNA processing 8)
- AKT1 (AKT serine/threonine kinase 1)
- DDX3X (DEAD-box helicase 3 X-linked)
- CDHR1 (cadherin related family member 1)
- ASF1A (anti-silencing function 1A histone chaperone)
- C5 (complement C5)
- CDC14B (cell division cycle 14B)
- H3C8 (H3 clustered histone 8)
- PMS2P3 (PMS1 homolog 2, mismatch repair system component pseudogene 3)
- SLC3A2 (solute carrier family 3 member 2)
- PTPRJ (protein tyrosine phosphatase receptor type J)
- BLK (BLK proto-oncogene, Src family tyrosine kinase)
- GRID2 (glutamate ionotropic receptor delta type subunit 2)
- APBB2 (amyloid beta precursor protein binding family B member 2)
- EIF4E2 (eukaryotic translation initiation factor 4E family member 2)
- MVB12B (multivesicular body subunit 12B)
- CROCC (ciliary rootlet coiled-coil, rootletin)
- BFSP1 (beaded filament structural protein 1)
- CYP2J2 (cytochrome P450 family 2 subfamily J member 2)
- HSD17B11 (hydroxysteroid 17-beta dehydrogenase 11)
- PTGDR (prostaglandin D2 receptor)
- RPL18 (ribosomal protein L18)
- SLC22A1 (solute carrier family 22 member 1)
- GYS1 (glycogen synthase 1)
- REX1BD (required for excision 1-B domain containing)
- CYP2W1 (cytochrome P450 family 2 subfamily W member 1)
- ADH5 (alcohol dehydrogenase 5 (class III), chi polypeptide)
- ACTL8 (actin like 8)
- ASRGL1 (asparaginase and isoaspartyl peptidase 1)
- BAX (BCL2 associated X, apoptosis regulator)
- ADCY2 (adenylate cyclase 2)
- CD164 (CD164 molecule)
- DYNC2LI1 (dynein cytoplasmic 2 light intermediate chain 1)
- MAIP1 (matrix AAA peptidase interacting protein 1)
- HESX1 (HESX homeobox 1)
- MNAT1 (MNAT1 component of CDK activating kinase)
- SIKE1 (suppressor of IKBKE 1)
- VIPAS39 (VPS33B interacting protein, apical-basolateral polarity regulator, spe-39 homolog)
- IFRD2 (interferon related developmental regulator 2)
- AVPR1A (arginine vasopressin receptor 1A)
- ANP32A (acidic nuclear phosphoprotein 32 family member A)

Down-regulated or lower (30):
ATP5F1D, BATF, CBFA2T2, CDC40, CHD7, CIZ1, CTAG2, DSG2, DTNA, EIF4ENIF1, EP400, EPB41L1, ERO1A, GMDS, JUN, KCNF1, KCNMA1, MARF1, MLEC, NAXD, NCR3, NOTCH1, NPM1, NRXN3, P4HA2,
PLEKHH3, PSORS1C2, RAB3GAP2, TM9SF2, USP22
